Set: CRCGN010_HEPG2_24H:B13
Species: Homo sapiens
Database: Harmonizome dataset Carcinogenome Chemical Perturbation Carcinogenicity Signatures
Description: indole 40.2 um perturbation at 24 h in HEPG2 (Carcinogenome)
Set type: small molecule perturbation
Association: gene-small molecule perturbation associations by differential expression of gene following small molecule perturbation
Measurement: gene expression by L1000 assay

Increased expression (71):
- STAP2 (signal transducing adaptor family member 2)
- VAT1 (vesicle amine transport 1)
- TXNRD1 (thioredoxin reductase 1)
- CYCS (cytochrome c, somatic)
- SQOR (sulfide quinone oxidoreductase)
- PPARG (peroxisome proliferator activated receptor gamma)
- MINDY1 (MINDY lysine 48 deubiquitinase 1)
- CNPY3 (canopy FGF signaling regulator 3)
- CEBPD (CCAAT enhancer binding protein delta)
- ADGRE5 (adhesion G protein-coupled receptor E5)
- MVP (major vault protein)
- NUDT9 (nudix hydrolase 9)
- AMDHD2 (amidohydrolase domain containing 2)
- RAP1GAP (RAP1 GTPase activating protein)
- LPAR2 (lysophosphatidic acid receptor 2)
- SQSTM1 (sequestosome 1)
- MLLT11 (MLLT11 transcription factor 7 cofactor)
- UBQLN2 (ubiquilin 2)
- CSK (C-terminal Src kinase)
- CDC45 (cell division cycle 45)
- PCK2 (phosphoenolpyruvate carboxykinase 2, mitochondrial)
- IKBKE (inhibitor of nuclear factor kappa B kinase subunit epsilon)
- INPP4B (inositol polyphosphate-4-phosphatase type II B)
- E2F2 (E2F transcription factor 2)
- EPHA3 (EPH receptor A3)
- PRKCH (protein kinase C eta)
- NPDC1 (neural proliferation, differentiation and control 1)
- CHN1 (chimerin 1)
- ZFP36 (ZFP36 zinc finger CCCH-type)
- NOL3 (nucleolar protein 3)
- NMU (neuromedin U)
- POLD4 (DNA polymerase delta 4, accessory subunit)
- GFOD1 (Gfo/Idh/MocA-like oxidoreductase domain containing 1)
- DYNLT3 (dynein light chain Tctex-type 3)
- GSTZ1 (glutathione S-transferase zeta 1)
- FOSL1 (FOS like 1, AP-1 transcription factor subunit)
- EIF4EBP1 (eukaryotic translation initiation factor 4E binding protein 1)
- PCDHB11 (protocadherin beta 11)
- P4HTM (prolyl 4-hydroxylase, transmembrane)
- DSG2 (desmoglein 2)
- ABCB6 (ATP binding cassette subfamily B member 6 (LAN blood group))
- ABHD4 (abhydrolase domain containing 4, N-acyl phospholipase B)
- ABCC5 (ATP binding cassette subfamily C member 5)
- GATA3 (GATA binding protein 3)
- RAB11FIP2 (RAB11 family interacting protein 2)
- MAP7 (microtubule associated protein 7)
- ADO (2-aminoethanethiol dioxygenase)
- ZW10 (zw10 kinetochore protein)
- UGDH (UDP-glucose 6-dehydrogenase)
- CARMIL1 (capping protein regulator and myosin 1 linker 1)
- HERC6 (HECT and RLD domain containing E3 ubiquitin protein ligase family member 6)
- TIMP2 (TIMP metallopeptidase inhibitor 2)
- INPP1 (inositol polyphosphate-1-phosphatase)
- HEBP1 (heme binding protein 1)
- TNFRSF21 (TNF receptor superfamily member 21)
- FHL5 (four and a half LIM domains 5)
- ATG3 (autophagy related 3)
- CD8A (CD8 subunit alpha)
- TG (thyroglobulin)
- DUSP6 (dual specificity phosphatase 6)
- RALB (RAS like proto-oncogene B)
- LCN2 (lipocalin 2)
- NANOS3 (nanos C2HC-type zinc finger 3)
- AARS1 (alanyl-tRNA synthetase 1)
- MTHFD2 (methylenetetrahydrofolate dehydrogenase (NADP+ dependent) 2, methenyltetrahydrofolate cyclohydrolase)
- RFNG (RFNG O-fucosylpeptide 3-beta-N-acetylglucosaminyltransferase)
- GARS1 (glycyl-tRNA synthetase 1)
- PCSK2 (proprotein convertase subtilisin/kexin type 2)
- TIAM1 (TIAM Rac1 associated GEF 1)
- NBEA (neurobeachin)
- HOOK2 (hook microtubule tethering protein 2)

Decreased expression (54):
CCNB2 HERPUD1 TRIB3 TLR4 CDC20 AURKB SMNDC1 NT5DC2 SLC25A13 HSPB1 PSRC1 STMN1 MRPS2 SLC35F2 IARS2 LDHD RFC2 TCTN1 MAP4K4 OXA1L PLK1 POLE2 HAT1 CDK1 DNMT1
BNIP3L ZNF586 SLC7A5 SUV39H1 MYBL2 DERA WASHC4 ADI1 NUP37 NOL11 POLR1A PKIG COPS7A MRPL39 CCNA2 USP6NL KIF14 MSRA CRELD2 ITGAE MTFR1 THAP11 ZMIZ1 ALDOC TOP2A
HSD17B11 BIRC5 ICAM3 TMEM97
